AA-48-GT70_0.1uM
Homo sapiens, Harmonizome dataset NIBR DRUG-seq U2OS MoA Box Gene Expression Profiles

Dose=0.1uM, 1-[(6-Aminopyridin-3-yl)methyl]-3-[4-[(1,3-dioxoisoindol-2-yl)methyl]phenyl]urea, NAMPT Inhibitor targeting NAMPT (Novartis, 145965564)

Link: https://pubchem.ncbi.nlm.nih.gov/compound/145965564
Set type: drug perturbation
Association: gene-drug perturbation associations by differential expression of gene following drug perturbation
Measurement: gene expression by RNA-seq

Decreased expression (1):
- RBPJ (recombination signal binding protein for immunoglobulin kappa J region)
